Set: Genes Changed In The Cortex Of zQ175 KI Mice Vs WT GSE123657
Species: Homo sapiens
Database: Enrichr library HDSigDB Human 2021
Study: GSE123657
Set type: gene signatures collected for Huntington's disease research
Resource: https://www.hdinhd.org/

Genes (442):
ABCA8 ABCB1 ABHD1 ABHD2 ACOX3 ACVR1C ADAM33 ADAMTS2 ADCYAP1 AFF3 AKAP13 AKR1A1 ALDH1A3 ALDOC ALOXE3 AMMECR1 ANKRD63 ANTXR1 ANXA5 AP1S1 APLN APOD AQR ARHGAP10 ARHGAP4
ARMCX6 ARPP19 ARPP21 ARRB1 ARSB ATAD2 ATF6 ATF7IP ATRAID BAALC BABAM2 BACH2 BAG3 BCAS3 BDNF BEAN1 BEX1 BEX2 C1QL3 C2CD5 CA12 CABP7 CACNA2D3 CALHM5 CALM1
CAMK2N1 CAP2 CAVIN2 CBX4 CCDC136 CD4 CDH20 CDKN1A CEP41 CHDH CHST11 CITED2 CNR1 CNTN6 COL20A1 COL4A3 COL8A1 CPNE5 CRH CRMP1 CRY1 CSMD2 CTSF CYB5R3 CYP4X1
DAB1 DCLK1 DDAH1 DDIT4L DENND2B DGAT2L6 DGKB DGKI DIRAS2 DLEC1 DLGAP2 DLX4 DLX6-AS1 DMKN DNAH1 DNAH14 DNAI4 DNASE1L1 DNHD1 DPYSL3 DRD2 DYNLT1 ELMO2 ENPP6 ERFE
ERLIN1 EWSR1 EXT1 EXTL2 FADS3 FAH FAM107A FAM124A FAM171A1 FANCD2 FARP1 FAT3 FBXO21 FBXW7 FEM1C FKBP1B FLNA FLNC FLOT1 FLOT2 FLRT2 FMO1 FNDC3B FNDC9 FRZB
FSTL4 GCNT4 GEMIN7 GFPT2 GFRA2 GKN3P GLRX GLRX2 GLT8D2 GLUL GMEB2 GNAL GNG3 GPD1 GPR153 GPR26 GPR83 GPRIN3 GRM3 GSG1L GSTM1 GSTM2 GSTM5 GUCY2GP HDAC1
HECW2 HERC6 HEY1 HJV HSP90B1 HSP90B2P HSPA1L HTR1B HTR2A HTR4 HTR5A HTRA1 HTT HUNK ICE1 IGSF9B IL17D IL33 INF2 INHBA INPP4A IRGM ITGA3 ITGA9 ITPR1
JCAD JOSD1 KCNAB1 KCNIP3 KCNJ10 KCNK13 KCNQ4 KCNS2 KDELR1 KIAA1671 KIF17 KLHL2 KLHL20 KLK6 LAMP5 LARGE1 LDHA LEMD1 LGALS8 LGI4 LINGO3 LRRC32 LRRC74B LRRK2 MACROD1
MAF1 MAGEH1 MALAT1 MANBA MAP2K5 MAP6D1 MAPK4 MARCKS MAS1 MASP1 MCHR1 MDGA1 MED12 MEGF11 MET METTL16 MGST3 MICOS10-NBL1 MKX MOV10 MTURN MYH7 MYLK3 MYO5C MYPN
NASP NAT8 NAT8B NAV3 NBL1 NDRG2 NEBL NELL1 NEUROD1 NIPAL3 NLK NOL4 NOP14 NOPCHAP1 NPAS2 NPAS4 NPR2 NPTX2 NPTXR NR3C2 NRCAM NRN1 NRXN3 NTN4 NTRK2
NTRK3 NUDCD3 NWD2 OLFM1 OPRD1 OR4D1 OTOF PALLD PALM3 PCDH11X PCDH11Y PCDHB5 PCYT1B PDE7B PDYN PDZD2 PEG10 PENK PEX5L PFKP PHF1 PIM1 PITPNC1 PLAT PLB1
PLK5 PLXNA2 PMEPA1 POFUT1 POFUT3 POLR2A POU3F2 PPM1H PPP1R16B PPP1R1B PPP4R4 PRDM8 PRKCA PROB1 PRR14 PSME1 PTER PTGFRN PTGS2 PTPN21 PTPN5 PTPRT PTPRVP PWWP2B R3HDM1
RAB11FIP1 RAB33A RAB3IP RAB4A RASD1 RASD2 RASGEF1B RASL11B RBM3 RBPJ RELL1 REXO5 RFC5 RFLNB RGL1 RGMA RGS2 RGS20 RGS4 RGS8 RGS9 RHEB RIMBP2 RNASEL RNF144A
RPH3A RPRM RRAS2 RSPO3 RUFY1 RYR1 S1PR3 SAV1 SBNO1 SCG2 SCG5 SCN4B SCUBE1 SDHAF3 SEC14L1 SEMA4A SEMA5B SERTM1 SH3BGRL2 SH3RF2 SIAE SIPA1L1 SLC16A6 SLC1A2 SLC23A3
SLC35D3 SLC38A5 SLC39A10 SLC41A3 SLC45A3 SLC4A11 SLC4A4 SLC6A15 SLC7A4 SLC9A5 SMARCC1 SNN SNX32 SORCS3 SORL1 SP140 SP140L SSTR1 ST8SIA3 STARD8 STK10 STMN2 STN1 STRIP2 SUN1
SUSD5 SV2C SYCP2 SYNE1 SYNGR3 SYT7 TAFA1 TAOK3 TBC1D8 TBCE TCEAL3 TCEAL5 TCHH TEDDM2P TEF TENM4 TESC TEX2 TFR2 TGFB1I1 TGFBR3 TMC3 TMC4 TMEM40 TMEM43
TMEM91 TNNC1 TNPO1 TOMM34 TP53BP1 TP53I11 TPM2 TPRG1L TPT1 TPT1P8 TRANK1 TRIM2 TRIM7 TRNAU1AP TRPC6 TRPV2 TSNAX TSPAN2 TSPYL5 TTC4 TUBA1A TUBA1B TUBB TUBB2A TUBB2B
TYRO3 UBXN2B UGGT1 UGT8 UNC13B USP2 USP43 VGLL4 VHL VIP VTI1B VWA3A XYLT1 ZFP57 ZNF106 ZNF180 ZNF467
